Gene set: KDM2B
Species: Homo sapiens
Database: Harmonizome dataset LINCS L1000 CMAP CRISPR Knockout Consensus Signatures
Description: lysine (K)-specific demethylase 2B. This gene encodes a member of the F-box protein family which is characterized by an approximately 40 amino acid motif, the F-box. The F-box proteins constitute one of the four subunits of ubiquitin protein ligase complex called SCFs (SKP1-cullin-F-box), which function in phosphorylation-dependent ubiquitination. The F-box proteins are divided into 3 classes: Fbws containing WD-40 domains, Fbls containing leucine-rich repeats, and Fbxs containing either different protein-protein interaction modules or no recognizable motifs. The protein encoded by this gene belongs to the Fbls class. Multiple alternatively spliced transcript variants have been found for this gene, but the full-length nature of some variants has not been determined. [provided by RefSeq, Jul 2008] (NCBI Entrez Gene Database, 84678)
Link: https://ncbi.nlm.nih.gov/gene/84678
Set type: gene perturbation
Association: gene-gene associations by differential expression of gene A following perturbation of gene B
Measurement: gene expression by L1000 assay

Increased expression (248):
SSBP2, S100P, CSTA, S100A8, CXCL8, MAL, AKAP12, LYZ, MAMLD1, S100A9, NIBAN1, NUSAP1, SAT1, PLBD1, MGP, EIF1AY, RRS1, FHL1, CXCL5, TACSTD2, ALOX5, TPM2, IL1RN, SPRR3, SERPINB2,
ANXA1, IGFBP5, CSRP3, H2AC6, SULT1C2, BMP4, CSGALNACT1, DNTT, RPS4Y1, GALNT7, ID4, KRT13, AKR1C3, LTF, CRYAB, AKR1B10, KYNU, BLVRB, CST3, TRIM16, CXCL1, PSAP, TREM1, IL2RG, GLUL,
ATF3, SVIL, TIMM22, RCAN1, PI3, TSPAN8, SELL, COG5, MME, LGALS13, NTS, KDM5D, BAG2, IL15, RRAGD, ALDH1A1, EFEMP1, BCL2A1, NAMPT, CLU, EIF5A, BPGM, CXCL3, NRN1, TRIP6,
GLDC, ERAP2, DEPP1, CTSE, PBXIP1, FHIT, PRKCH, IGLL1, DAPK1, DRC9, COG7, PLOD2, PCDH9, HERC5, NREP, ADA, TMEM100, TFPI, NUDT9, SORBS1, E2F2, PGD, SORD, MPP1, PSCA,
CYBB, TUBB2A, SCEL, F13A1, TNFAIP2, C5AR1, HBB, NQO1, PPARG, DKK1, STEAP1, ADAMTS1, MUC5AC, ME2, PRKCQ, NQO2, VCAN, SLC6A8, PHF11, GBP1, ADAMTS5, GBP2, RNF167, IL7R, ALDH3A1,
TBC1D4, CRNN, NCF2, RHOBTB1, VAPB, GCA, CALB1, HS3ST1, VLDLR, DES, ZSCAN18, NCOA1, CNN1, AAMDC, SMAGP, TNFSF4, MAGEA3, PAK1, RARRES1, CITED2, IFI44, XPO7, CD59, GLIPR1, DLST,
FCN1, MMP12, SMCO4, FPR1, SPP1, HACD1, JAK2, PTGS2, CFD, TJP2, S100A12, IL6ST, ALOX5AP, TFF2, SLPI, PFKFB3, LPAR6, IL33R, SERPINB1, RAD23B, ACP3, GPRC5A, SRSF5, NRCAM, CHST15,
CD86, TNFAIP8, B3GNT2, PITPNC1, CAV2, HLA-DRA, CETN2, IRF1, MS4A4A, LCN2, DHRS2, ASH2L, PELI2, GFPT2, ADM, EGR1, SPINT2, H1-10, GALNT12, UCHL1, ISG20, IFI16, HTR2B, PIP5K1B, PDE8B,
PSIP1, HHEX, KRT6A, PRKAG1, MAX, ACTG2, LILRA2, MNDA, CDK14, SRC, NME4, MMP7, SERPINB8, APOBEC3A, GPX2, HSPB8, SLC11A1, HSPA1A, SPTBN1, ZNF185, FXYD3, PITX1, RIT1, FAS, MAFB,
CLTB, PRF1, GABARAPL1, ALDH1A2, NMB, TMEM140, REG1A, CYBRD1, CYRIA, NOVA1, ABHD5, GYPC, LMCD1, PPP1R15A, LCP2, NEBL, PSMB9, HSPB6, TMOD1, PRMT1, BST2, TRAF4, OGA

Decreased expression (249):
NFATC3, UGT2B17, GNAS, TIMP3, DEGS1, MAP7, SCGB2A1, CXCL14, NVL, CDC25B, HOXD1, SMC1A, ZG16, DYNLL1, GREM1, XIC, THBS1, CRABP2, PCK1, EXPH5, CLCA1, UGT2B15, CALML5, SCGB1D2, BEX3,
FABP1, TXLNA, CHI3L1, CA12, CD40, RNASE1, SLC38A1, ADGRF5, LAMP5, OXA1L, FRZB, OLFM1, PRG2, SQLE, SLCO4A1, GGH, SLC20A1, SLC26A3, L1CAM, SGK1, FASN, DLK1, CHP2, HOXC6, APOD,
KIF1A, MS4A12, GCG, NUAK1, PID1, SCD, DNM1L, MUC2, MYO1B, CYP2J2, STMN2, MBL2, TMEM204, STAP2, COMP, NETO2, ESR1, ZNF395, AQP8, RAPGEF5, TTR, MFAP2, CFTR, ISYNA1, C4BPA,
HLA-DQA1, SLC26A2, KLK5, JCHAIN, REEP1, PUDP, CYB5R2, LGALS1, ARNT2, EPHB2, CDH11, CLDN3, DDAH1, TOB1, PDZD2, ARHGAP44, FBXO2, PCCB, RGS16, RAPSN, DSC1, SLC75A1, TNS3, TPPP3, HOXC4,
SDC1, SNAI2, HOXC10, TUBB6, MYO1D, NXPE4, IKBKE, SH3BGRL3, PLAT, OLFML2A, ARSL, CIT, NNMT, CDHR1, RELN, PKP2, SCGB2A2, STK10, NCOR2, GAL, GSE1, PLCXD1, ABCA2, GUCA2A, CELSR1,
SLC16A6, DSP, SIKE1, TENT4A, ITPRID2, PELI1, FABP4, SPINK4, PLEKHM1, SST, COL9A2, PDGFRA, PLPPR4, COX7A2, ZFHX4, SPRY4, HAUS3, CYP27B1, TFAP2C, CNIH4, SFTPB, PAPSS2, THBS2, JAG1, PCSK6,
NPTX2, KCNJ2, CACNA2D2, IL17RB, SERPINF1, PTPN3, SPRED2, PADI2, CEACAM7, PENK, NOX1, SLC6A3, PEG10, CA4, FGL1, PTPN13, ABCA5, ATP6V0A1, SEMA5A, INSIG1, KRT14, NINJ2, EPB41L4B, IGF2BP3, COL4A3,
MYO6, SLC30A1, PLPP2, PIGR, SWAP70, CES3, LONP2, LIMCH1, MGLL, COMMD8, GOLT1B, TUBA4A, PFDN4, UAP1L1, MICAL2, TFF3, GUSB, PYCARD, NAT2, COL6A2, PAWR, TPSAB1, MCF2L, CDS1, COL17A1,
PSMB5, PANK3, MEST, PUM1, LEFTY1, CYP2B6, FTH1, TFR2, CLCA4, METTL17, PRSS21, CPNE1, ZBTB20, QPRT, RCAN2, NOTCH1, ITIH1, HERC2, ACTN4, LORICRIN, ALB, PON3, LGR4, IGSF3, DACH1,
BTBD3, PLXND1, LOC283683, RBBP8, SOWAHC, MMP13, FZD2, TRAF5, PDCD4, EZR, FZD10, ADH1B, ALDH1B1, HMGCS2, CHKB, MAB21L1, TAC1, BEX1, KIF5B, TMC6, SOX12, RTN2, ZC3HAV1, THY1
